Organism: Homo sapiens
Source: Harmonizome dataset CM4AI KOLF21J CRISPRi Gene Perturbation Atlas
Set type: gene perturbation
Association: gene-gene perturbation associations by differential expression of gene A following perturbation of gene B
Measurement: gene expression by RNA-seq

Increased expression (225):
FPR1 SIRPB1 TMEM191B GJA10 WT1 MUC5B CSTL1 OR2J3 LYVE1 DMRTC1B GRXCR2 TMEM151A NANOS2 MEP1A NTRK1 SOX1 CARD18 COLEC10 RXFP2 ENTHD1 CD19 ANKRD22 SCNN1G C12orf71 LBX2
BFSP2 MPL PRDM12 PTGS2 GALR2 GAD2 ERAP2 CCDC83 CRYGC TREML2 F9 PTGFR NRROS CYP4F12 PRAMEF20 NOTUM ZNF556 GNAT1 TREX2 CRH CYP4B1 SPMIP9 ROPN1B PROP1 BEND2
STMN4 TMIGD1 FMO1 OR6F1 RSPH4A ADRB3 LORICRIN CABCOCO1 CATSPERZ TEKTL1 ERLN LINC02268 NHERF4 CIMAP1B H2BK1 MDFIC2 C20orf204 ODAPH FOXC1 FOXC2 DMBX1 HAPLN2 TEX101 TUBA3E PTPRC
KLHL33 CDX2 ZNF436 CD300LG GZMM EXOC3L4 S100B MYL10 TBX10 ABCA8 BEST3 PABPC1L2A ARMC12 OR2D3 ALG10B SAA1 LIPK HTR2A CEBPE SERPINB11 HHATL NOX3 AKNAD1 KCNF1 CDH10
TRIM55 SUPT20HL1 HAMP CLIC5 HS3ST6 PMP2 NGB IL36R CABP5 IL17REL GNA15 KRTAP5-10 EMP1 CGB2 IL11 FCRL3 OTOP2 LHX5 OR13G1 ABLIM3 OPTC ADAM18 BTG4 SCNN1B ANKRD55
OCM CHI3L2 RGCC CDRT15L2 FBXO39 SST ZNF843 FSHR HLA-DQA1 RIIAD1 KRT14 CDH17 RBP4 LRRC74A NKPD1 TGM7 ADAM29 GALNT15 UBA7 GCM1 IFNK POTEF TMEM156 LRRC31 TWIST1
PRR15L GGN CHTF8 RGR PLGLB2 GLRA1 SLC22A1 ATAD3A NAGLU TLL2 UHMK1 TMCO6 PRMT8 ICAM5 AHCYL1 ENTPD2 C1QTNF1 SLC22A9 RPS21-DT TMPRSS11D CLDND1 FBXO42 TCEANC2 HMOX1 CHAF1A
SEMA4B AVEN FRMPD4 MED22 RNASE1 QTRT1 ITGA4 ARMC9 CPLX4 CLEC2A TSKS ARHGAP18 DNAAF3 CAMK2N2 PDLIM4 STK4 MB MOAP1 STAM2 RALGAPA2 POMT2 GALNT18 RABGAP1 NETO1 CTTNBP2
NRTN TRPM7 COL9A3 GRAMD1A RDM1 CUL7 REV1 SH2B3 SYNJ1 KDELR3 ZSWIM4 PLCB1 DDRGK1 AP1S1 PLA2G2A EGFL6 CNOT6L RDH11 RRP7A XYLT1 PRELID3A KLHL32 RAP1A APBB1 TRIM37

Decreased expression (118):
BTBD16, IRF8, OPRK1, BRCC3, EBF4, OR2A7, COL20A1, AGR2, ABCA10, DCAF4L1, KCNJ2, EMCN, SGK2, CLEC2B, MNX1, NFE2, FAM216B, PAX5, C3orf80, OAF, ANGPTL8, SQOR, SLC17A8, RIPPLY2, ZNF835,
CTXN2, VWA3A, DUSP2, H4C14, COX6A2, GARIN6, SEMA3B, TSPAN32, SMPDL3A, TRIM36, XKR5, SIRT2, SMIM26, SMARCD1, SLC5A10, APEX1, STBD1, ALDH1A1, PALS1, MYBPC1, SNAI2, KCND3, ABHD15, TGM2, ADRA2B,
MYC, H4C4, CDC27, ZDHHC11, RPL7, HIGD1A, LPCAT1, EFCAB8, ESD, GLMN, MRPL44, CNTNAP3B, DNASE1, CLASRP, STK17A, RPS14, PRICKLE1, FAM53C, CIPC, SH3BP4, CROCC, CCDC91, RTRAF, TLE3, EIF4A1,
LAMA4, ANKRD61, ARIH1, C22orf23, C10orf88, CAMK1, PSMD10, RPSA, TENT4B, HSPD1, ATP5MF, SHLD1, CSGALNACT2, LRRC66, EIF3CL, MYO3B, RSL24D1, LUZP1, AGAP6, MOCS2, NREP, COX6C, NDUFV2, GARIN5A, LMLN,
SCP2, ACMSD, DDX39B, IKBIP, SPAG9, ABRAXAS2, C11orf98, SETDB1, COPS7A, TBC1D9, MTO1, CAPN2, RABGAP1L, EEIG1, ANO9, GCN1, CELF1, PRKCD

Set: ABCD1
ATP-binding cassette, sub-family D (ALD), member 1. The protein encoded by this gene is a member of the superfamily of ATP-binding cassette (ABC) transporters. ABC proteins transport various molecules across extra- and intra-cellular membranes. ABC genes are divided into seven distinct subfamilies (ABC1, MDR/TAP, MRP, ALD, OABP, GCN20, White). This protein is a member of the ALD subfamily, which is involved in peroxisomal import of fatty acids and/or fatty acyl-CoAs in the organelle. All known peroxisomal ABC transporters are half transporters which require a partner half transporter molecule to form a functional homodimeric or heterodimeric transporter. This peroxisomal membrane protein is likely involved in the peroxisomal transport or catabolism of very long chain fatty acids. Defects in this gene have been identified as the underlying cause of adrenoleukodystrophy, an X-chromosome recessively inherited demyelinating disorder of the nervous system. [provided by RefSeq, Jul 2008] (NCBI Entrez Gene Database, 215)
